Set: TP53RK knockdown 96h MCF7
Species: Homo sapiens
Database: Enrichr library L1000 Kinase and GPCR Perturbations
Set type: genes differentially expressed after knockdown, knockout, mutation or overexpression of the named gene
Resource: https://clue.io/

Up-regulated or higher (300):
ABHD6, ACTR1A, ACVR2A, ACYP2, ADARB1, ADRB2, ADRM1, AGPAT3, ALX3, AMBN, APOL5, ARAP1, ARFGAP3, ARHGEF3, ARHGEF4, ASCL3, ASMTL-AS1, ATAD5, ATG14, ATP5MC1, B4GALT1, B9D2, BACE2, BMP10, BNIP3,
BRINP2, C11orf16, C13ORF41, C6, CABP5, CALCRL, CANT1, CASP5, CASP9, CCL1, CCNA1, CCPG1, CCR2, CCR4, CD40LG, CD80, CDKAL1, CDO1, CEP57, CFAP298, CIDEA, CLASP1, CLDN14, CLSPN, CNMD,
CNNM2, COL9A1, COQ8A, CRYAB, CTAGE11P, CXCR6, CXXC4, CYLD, CYP19A1, DAXX, DEFA5, DERL2, DHX29, DIDO1, DIS3, DKC1, DLEC1, DNAAF1, DNAH7, DNAJA4, DNAJC6, DNM3, DRD5, DSG3, DSPP,
DZIP3, ECSIT, EDA, EEF1A1, EIF2B3, EIF3L, EIF4A2, EIF4G1, EPM2A, EPS15L1, FAAP24, FAM131A, FBL, FBXO22, FBXO9, FCER1A, FCRL2, FGF7, FIG4, FLNB, FLT4, FRMD1, FTO, GABRB1, GABRB2,
GABRQ, GCFC2, GCNT4, GDAP2, GDF5, GH2, GJD2, GLRA2, GNG13, GPX5, GSN-AS1, GSTA3, H2BC12, H3C2, HACL2, HCG4, HERC2P3, HHIPL2, HMBOX1, HMGA2, HMGN5, HOXC8, HRH3, HS6ST1, HSPD1,
HTR4, HYMAI, IBA57, IFT74, IKBKG, IL25, IQCK, KCNJ5, KCNK13, KCNS1, KDM5C, KLF12, KLHL20, KLHL28, KPNA3, KPTN, LAGE3, LAX1, LILRB5, LIMD1, LIPE, LOC100129361, LOC157627, LOC440792, LOC441601,
LOC647070, LRCH1, LRP2BP, LUC7L, LUZP4, LYRM4, LYVE1, MAMLD1, MAP4K1, MATN1, ME2, MED23, MED25, MINDY3, MLF1, MLLT3, MOK, MPP2, MRNIP, MRPL42, MSH3, MTHFR, MTMR14, MYCNOS, MYNN,
NAAA, NAV3, NFATC3, NKG7, NPPA, NRG2, NSG2, NUDC, OCLN, OLIG2, OR1F2P, OR2H1, P2RX2, P2RX3, PACRG, PCCB, PCDHA2, PDE1C, PDHB, PEMT, PER2, PFKFB2, PHF21A, PIK3C2G, PLA2G2D,
PLCB2, PLEKHA8P1, PLS1, PLXNB2, POLR3E, PPP2R5A, PRMT8, PRP4K, RAMP2, RAPGEF1, RASA4, RASSF9, RAVER2, RENBP, RFX3, RGS11, RNASE4, RNF13, RNF220, RNLS, ROBO4, RPL39, RPLP0, RPP40, RPS14P3,
RPS29, RPS9, RRP8, RSF1, RSPH14, RUNX1T1, RYR3, SASH1, SAXO6, SCARB1, SCRG1, SETDB1, SGCD, SH3BP5, SHBG, SIAH1, SIGLEC7, SIRPB1, SIRPG, SKIC8, SLC4A5, SLC52A1, SLC66A3, SLC8A1, SMAD2,
SNORA21, SNRPA1, SORBS2, SOX3, SP140, SPAG8, SRSF8, SSBP3, ST8SIA5, STRAP, STXBP5L, TBC1D2B, TCEAL4, TEK, TEKT2, THBS3, TMED10, TMEM135, TMEM212, TRA2A, TRADD, TRAP1, TRPC2, TRPV5, TSHZ2,
TSPAN1, TSPAN9, TSPO2, TTC39A, TUBA8, UBE2D4, UBE3B, UFC1, UGGT2, USP21, VAV3, VEZT, VGLL3, VPS45, WASHC5, WDR73, WFDC8, WIZ, ZIC3, ZNF107, ZNF516, ZNF518A, ZNF571, ZNF639, ZNRD2

Down-regulated or lower (300):
RPL29, TOR1A, BIK, ST6GAL1, SNRPB2, RPIA, ADRA1A, TSSK2, ACOT8, MBOAT7, LOC100288594, ARAP3, FRS2, NUP85, PTPN21, SLC25A15, ILK, RBM34, CPNE3, NADSYN1, OR7E24, DGKQ, SPATA1, COA4, SLC49A3,
RXFP3, FAM66D, MYCBP2, ARPP19, RBM4B, PLPBP, KANK3, TUBG2, RPL7A, GNG10, PDGFB, INSIG1, DYRK2, UBTF, GATA2, PPP3CC, NFX1, MEG3, CLDN9, TREH, LMTK2, SMG6, KIF25-AS1, UBA52, ME1,
HMCES, EGR1, PRM1, FAM162A, LPAR2, ARSD, TNR, PAQR6, LHPP, ZNF408, ZNF221, B3GALT4, SEPTIN8, ODF1, FOXP3, FZR1, RASA3, TYMS, TONSL, PYGO1, ENAH, HAND2-AS1, MYL6, RBM22, NPIPB3,
MORF4L1, BID, PLXNA2, RPS24, EHMT2, LRRC41, SLC1A7, SRRM1, WSB2, CYP1A1, CHRD, PANX1, GIPR, TEX28, COX7C, DONSON, TBR1, TECR, INTS1, ARF6, SQSTM1, DUSP13B, DMTN, NEUROD6, PRKACG,
ANKRD2, ZNHIT3, APOBEC2, FER1L4, SYN3, PCNA, POLRMT, PCDHGA11, MED14, ASB1, PPP6R2, CDKN2D, EBNA1BP2, PRDM16, TCP11, DNAJA3, PRPF40A, UTP14A, DEFB126, HAP1, STX3, PFN1, MCM3AP, NRDE2, ACIN1,
SFXN3, WDR76, LIMK1, CPNE6, CDK19, ZBTB5, RBM15B, SSH3, UBASH3A, SUPT5H, ARSL, MLX, RNF216, TTC31, CYP2D6, CNTNAP3B, BHMT, CDKL5, SPCS3, HIF1AN, KRI1, RNPS1, SHH, AMDHD2, SKP2,
TRIM27, LYPLA1, TRIP6, BICD2, ADAP1, TBC1D12, BAZ2A, PARN, UCHL3, GRIN2D, L3MBTL1, HNRNPC, ADORA1, SPEN, NCOA3, RPL30, PIN1, PAICS, CACTIN, KCMF1, ABCB8, TMPRSS11E, AKR7A2, SHPK, RFXAP,
IL36R, TREX2, CIRBP, SPN, SLC2A8, CNDP2, LOC100131532, TLR4, TBC1D8B, PDCD1, KIAA1614, FCHO1, MAU2, GPR4, C10orf88, FGF18, E2F6, CALR, GPR107, SLC6A2, ALDH1A2, UBE2O, CDK5RAP1, CPSF1, UPK3A,
OR10H2, HLA-F, TYRO3, HOXD9, COG2, DCAF13, ITGB5, RS1, GTPBP4, PTPRA, CYP2R1, MAPKAPK2, TMEM87A, PPWD1, RIMS3, LRRC20, CD247, IGFBP6, GID4, F2RL3, WDR62, KCNC4, TAF5, UBR4, MIF,
PDE6G, IPO4, LOC284244, CEBPE, OPRK1, NDUFAF5, FABP7, NDUFA10, PDHA2, ADAM30, POFUT1, RRP15, MEFV, MAP3K9, RPL41, KLHL23, ARPC4, NOS1, SRSF2, UCP3, RAD9A, METTL25B, PIN1P1, TMEM184C, ZPR1P1,
ENO3, POU6F1, WDR4, COPS4, WDR46, RPL11, OR7A17, ETV4, PILRB, CRYBG2, PHF2, STUB1, DIAPH1, TPRA1, ADAP2, AVP, ZNF22, LCAT, CRACDL, KRT8P12, CRTC1, TSPOAP1, CDC42, PCK2, LOC400084,
GMEB2, RNF141, LAMTOR2, TNP1, NFKBIE, APC2, RPS10, CLDN6, SUPT3H, TBC1D9B, ATP11A, CYP39A1, FLII, GRN, ARMC1, HEMK1, GADD45GIP1, TTLL3, LMX1B, ERGIC3, RPL13A, H4C1, ADRA1D, SH3GL1, LIPC
